Organism: Homo sapiens
Source: Harmonizome dataset DeepCoverMOA Drug Mechanisms of Action
Set type: drug perturbation
Association: gene-small molecule associations by differential expression of gene following small molecule perturbation
Measurement: protein expression by mass spectrometry

High expression (98):
ABCA12, MT2A, VGF, MAP2, EPPK1, IRX4, FTL, PNPLA2, SORBS1, CCND3, TPPP, MIDN, CLIC3, DCXR, PEG10, MT1X, GCH1, CDKN1A, DGKQ, TST, ZNF503, MFGE8, CAPN5, EFNB2, ABCB4,
FBXO33, H1-0, ARG2, JUN, MT1E, MAPK8IP3, HELZ2, TUFT1, ZER1, DAAM1, FBXL6, ENC1, ADI1, MTRES1, SLC9A1, L1CAM, HEXIM1, KCTD21, CCN2, MT1F, ABAT, NEU1, THEMIS2, CASTOR2, PLD3,
MCRIP1, CLSTN3, HMCN1, TPRN, ABLIM2, CCNDBP1, H1-10, TNFRSF6B, FAM234A, OPTN, MARCKSL1, ZFYVE1, CLU, ABCB1, DGAT1, DLGAP4, TRIM36, TAX1BP3, STXBP1, RETSAT, PLD1, LRRC58, ARVCF, PPARGC1B, CEMIP2,
MTHFR, DNAH12, SLFN5, BAIAP2, IRS2, EVI5L, SLC2A13, PLOD2, OGDH, SLC26A6, LRCH4, ZNF276, UNC5B, GAREM1, ASNS, GKAP1, GLCE, BAHD1, UBR3, FTH1, PRAF2, ALAD, ACVR2A

Low expression (100):
SYTL3, EPN3, KCNN4, PDE4B, EHF, CYP24A1, EREG, KLK6, ADGRF1, IFIH1, DCLRE1A, MMACHC, HS6ST2, CARD8, NRP1, TYRO3, TNS4, CASP4, ANKRD22, RCHY1, ERRFI1, TFPI, IFRD1, DDR1, MYH15,
AREG, FGFBP1, GRHL2, TACSTD2, ETS2, FOXM1, TFAP4, GPAT2, SYNE4, STC2, CEP72, ADGRG1, SMAD1, ARL14EPL, IL27RA, WDR76, SH3RF2, TRAF3IP2, MACC1, TRIB1, PHF19, PCSK9, SCNN1A, TPGS2, HMGCR,
SCARA3, NAV3, ARHGAP22, PLAU, L3MBTL3, HOXB8, HS3ST1, DUSP9, ZNF114, AKAP12, ODAD2, PPRC1, VIM, CDCA7, CUEDC2, RAD51AP1, ZBTB20, TBC1D32, SEMA6B, GMNN, DRC9, GLT8D1, UNC13D, JADE2, SGO1,
CCNA2, PLD6, OLFM2, MCM10, IRS1, MVB12B, EGR1, DIXDC1, ANO1, MMP14, SUV39H1, ELF3, PARP8, PRAME, LTBR, WNT10B, HAS3, CARD10, KCTD15, G2E3, F3, AP4S1, TMEM98, SERPINC1, GPRC5B

Set: CPI-203
Link: https://pubchem.ncbi.nlm.nih.gov/compound/71291068
